CPC016 A375 6H-ceforanide-10.0
Homo sapiens, Enrichr library LINCS L1000 Chem Pert

Set type: genes differentially expressed after treatment with a drug or compound
Resource: https://clue.io/

Up-regulated or higher (16):
- AAK1 (AP2 associated kinase 1)
- ASB8 (ankyrin repeat and SOCS box containing 8)
- CASP1 (caspase 1)
- CHD7 (chromodomain helicase DNA binding protein 7)
- CPNE6 (copine 6)
- EPS8 (EGFR pathway substrate 8, signaling adaptor)
- ESR1 (estrogen receptor 1)
- GABRG2 (gamma-aminobutyric acid type A receptor subunit gamma2)
- KAT7 (lysine acetyltransferase 7)
- KHDRBS3 (KH RNA binding domain containing, signal transduction associated 3)
- PMP22 (peripheral myelin protein 22)
- PRY (PTPN13 like Y-linked)
- TAFAZZIN (tafazzin, phospholipid-lysophospholipid transacylase)
- YRDC (yrdC N6-threonylcarbamoyltransferase domain containing)
- ZNF821 (zinc finger protein 821)
- ZNF83 (zinc finger protein 83)

Down-regulated or lower (13):
ZNF10, PSMB1, ZNHIT3, ZNHIT6, ZNF79, CEND1, ZNHIT2, TBC1D1, ZNF783, IDH2, ARHGAP28, FPGS, ZNF787
